Organism: Homo sapiens
Source: Harmonizome dataset CMAP Signatures of Differentially Expressed Genes for Small Molecules
Set type: small molecule perturbation
Association: gene-small molecule associations by differential expression of gene following small molecule perturbation
Measurement: gene expression by microarray

Increased expression (99):
ABCB9, ADAP1, ADGRE2, ARC, ASH1L, ATP8A2, BAZ1B, BTRC, CATSPERZ, CCDC71, CDC25C, CFAP45, CIDEC, CLCN5, COL1A1, COL3A1, CPT1A, CRYAB, CRYGD, CTIF, CYLC1, CYP17A1, DBNDD1, DEPP1, DHRS9,
ESRRA, ETV7, EZH1, FARP2, FASTKD2, GLYR1, GPR3, GRK2, HNF1B, HOXA4, IFITM1, IKZF1, IL1RN, IL2RG, INPP5B, ISG20L2, JHY, MAPK8IP3, MED16, MMP25, MRM1, MRTFA, MUC5AC, NAAA, NDRG2,
NEK11, NR2F2, NR4A2, NUP160, P2RY6, PAM, PCDH9, PDE10A, PEX5, PIK3IP1, PKP3, PPIL2, PRMT2, PTCRA, PTPN18, PTPRU, RAB27B, RNF122, RNF43, SASH3, SEMA4G, SERPINB3, SIGLEC15, SIRT4, SNAPC2,
SNX11, SOX13, SPRED2, SSBP3, ST8SIA4, STUM, STXBP6, TAF9B, TBC1D13, TBKBP1, TBX6, TM9SF4, TMEM63A, TMPRSS15, UBE2NL, USB1, USP34, VGF, XDH, ZC2HC1C, ZNF442, ZNF609, ZNF710, ZNF747

Decreased expression (98):
ABCA3, ACADSB, ACYP2, ADM, ANOS1, ARID3B, ARMC6, ATG16L1, BCL2L2, C9orf40, CCL20, CCZ1B, CDK3, CHAC1, CLEC2B, CNNM4, CPNE1, CWC25, CWF19L1, CXCL2, DGKZ, DHRS2, DYNC2I1, EPN3, EXOC3,
FANCF, FBXL15, FBXL7, FBXO2, FBXO46, FKBP10, FOXC1, GLT8D2, GNA13, GRAMD4, HCG4, HINFP, HOXB13, HP1BP3, IPPK, JMJD4, KCTD7, KIAA0753, KLHL3, KRT33A, MACF1, MAST3, MIS18BP1, MPP3, NCS1,
NPFFR1, NT5C, NYNRIN, OLFML3, PCOTH, PLA2G15, PLAC8, PLCB3, PLCD1, PLEKHG6, PMCH, POLR1B, POLR1HASP, POMT2, PRKAA2, PRR7, RAB20, RAD54L2, RCBTB2, SLC20A2, SLC27A5, SLC35E3, SLC36A1, SMARCD3, SMUG1,
SNTA1, SUZ12P1, TH, TIMM10B, TMEM120B, TMEM53, TNKS2, TRPC4AP, TUBG2, TXLNA, UBQLN4, UBXN6, WDR19, WDR33, XPNPEP3, XYLT2, ZFP36, ZMAT5, ZNF124, ZNF215, ZNF34, ZNF671, ZW10

Gene set: fenspiride-2106
